Silenced gene: TMEM160
Species: Homo sapiens
Database: CM4AI KOLF21J CRISPRi Gene Perturbation Atlas, Harmonizome

Up-regulated genes (194):
ACER1, ACYP1, ADAM18, ADGRG7, ADSS2, AKR1B10, AOC1, AP1S1, APOC4, ARHGEF17, ATP2C2, ATP6V1B1, AVPR1B, AZGP1, B3GAT3, BIN2, BTBD18, C15orf61, C1orf146, C4orf46, C5AR1, CALB2, CCDC42, CD79A, CDC42SE2,
CEACAM20, CEP295NL, CER1, CFAP107, CHRFAM7A, CIITA, CIMIP5, CIMIP6, CIMIP7, CLNK, CR1L, CRB3, CRH, CSH2, CSPG5, CYP21A2, CYSLTR1, DCAF13, DCT, DHRS13, DLX2, DMGDH, DYNAP, EDN3, ENDOU,
EXOC1L, FAM120C, FAM153A, FAM221A, FAM240C, FGG, GALP, GBP2, GCOM1, GFI1, GH2, GJB4, GJC2, GNB1, GP5, GPR17, GPR176, GRAP2, GRM6, GRP, GRXCR1, GSTM5, GTSF1, H3C15, HCFC2,
HDAC5, HNF4A, HPGDS, HSPB9, HSPH1, HTR4, IL17REL, IRX1, ITGA8, KANSL2, KAT7, KIF5C, KLHDC3, KRT222, LAMP3, LAPTM5, LARGE2, LCN12, LCN15, LGI1, LOC124906892, LONRF3, LRTM3, LSS, LY6G6C,
MAP3K19, MAP9, MFN2, MGAM, MLC1, MORC1, MYBPC3, MYH13, MYH7B, MYO1A, NCBP1, NDUFAF3, NMUR1, NOCT, NOTUM, NRN1L, NXPE2, OR2AG2, OR2AJ1, OR5A2, OR9H1, OR9Q1, P2RY10, P2RY13, PAGE4,
PARP3, PCDHGA3, PCP2, PDCL2, PDE7A, PDK4, PF4V1, PGLYRP2, PI16, PIP4K2C, PKHD1L1, PRORP, PRSS33, PRSS37, PRSS50, PSMC2, PSORS1C2, PTPN20, PTPRC, RAB36, RASAL3, RD3, RGCC, RLBP1, RSPH10B2,
RTN4RL1, RTP4, SAMM50, SCN7A, SDR9C7, SELENOH, SIGLEC11, SLC10A6, SLC6A7, SLC9C2, SMIM35, SMIM9, SNX31, SOWAHA, SPAM1, ST18, STARD6, STMND1, SUPT16H, TBX1, TEKT1, TEX13C, TEX38, TEX55, TGM1,
TMEM191B, TMEM59, TMPRSS11F, TMPRSS15, TNNI2, TP53BP2, TRIM50, TUBB8, TULP3, ULBP1, UQCR10, USE1, VSX1, VTCN1, VTI1A, XCL1, YIPF7, ZFAND3, ZSCAN21
